Gene set: BHT
Species: Homo sapiens
Database: Harmonizome dataset DeepCoverMOA Drug Mechanisms of Action
Link: https://pubchem.ncbi.nlm.nih.gov/compound/31404
Set type: drug perturbation
Association: gene-small molecule associations by differential expression of gene following small molecule perturbation
Measurement: protein expression by mass spectrometry

High expression (100):
- KDF1 (keratinocyte differentiation factor 1)
- MBP (myelin basic protein)
- TMSB10 (thymosin beta 10)
- IGFBP6 (insulin like growth factor binding protein 6)
- PLIN2 (perilipin 2)
- F10 (coagulation factor X)
- RPE (ribulose-5-phosphate-3-epimerase)
- DRC4 (dynein regulatory complex subunit 4)
- PDGFC (platelet derived growth factor C)
- SUMO2 (small ubiquitin like modifier 2)
- FAM135B (family with sequence similarity 135 member B)
- INPP5J (inositol polyphosphate-5-phosphatase J)
- HNRNPU (heterogeneous nuclear ribonucleoprotein U)
- ZNF35 (zinc finger protein 35)
- ANTKMT (adenine nucleotide translocase lysine methyltransferase)
- ELK4 (ETS transcription factor ELK4)
- JPT1 (Jupiter microtubule associated homolog 1)
- PPP1R15A (protein phosphatase 1 regulatory subunit 15A)
- LIMCH1 (LIM and calponin homology domains 1)
- FAN1 (FANCD2 and FANCI associated nuclease 1)
- ASTE1 (asteroid structure-specific endonuclease 1)
- CROCC2 (ciliary rootlet coiled-coil, rootletin family member 2)
- FBXW4 (F-box and WD repeat domain containing 4)
- SP110 (SP110 nuclear body protein)
- MARCKS (myristoylated alanine rich protein kinase C substrate)
- UNKL (unk like zinc finger)
- ARHGEF10L (Rho guanine nucleotide exchange factor 10 like)
- COX10 (cytochrome c oxidase assembly factor heme A:farnesyltransferase COX10)
- HSH2D (hematopoietic SH2 domain containing)
- ADIRF (adipogenesis regulatory factor)
- SLX4IP (SLX4 interacting protein)
- ZBED8L (ZBED8 like)
- TRAIP (TRAF interacting protein)
- ZC4H2 (zinc finger C4H2-type containing)
- TPGS1 (tubulin polyglutamylase complex subunit 1)
- SATB1 (SATB homeobox 1)
- DBF4 (DBF4-CDC7 kinase regulatory subunit)
- RTN4RL2 (reticulon 4 receptor like 2)
- PPP1R15B (protein phosphatase 1 regulatory subunit 15B)
- TAF9B (TATA-box binding protein associated factor 9b)
- ARSG (arylsulfatase G)
- ARHGEF39 (Rho guanine nucleotide exchange factor 39)
- ASXL2 (ASXL transcriptional regulator 2)
- BORCS5 (BLOC-1 related complex subunit 5)
- DEPDC1 (DEP domain containing 1)
- CUEDC2 (CUE domain containing 2)
- KDM8 (lysine demethylase 8 (putative))
- DOCK11 (dedicator of cytokinesis 11)
- DDX46 (DEAD-box helicase 46)
- ANKRD13B (ankyrin repeat domain 13B)
- KANK3 (KN motif and ankyrin repeat domains 3)
- MIDN (midnolin)
- MARCKSL1 (MARCKS like 1)
- PPIL2 (peptidylprolyl isomerase like 2)
- ZNF611 (zinc finger protein 611)
- SAV1 (salvador family WW domain containing protein 1)
- DSTYK (dual serine/threonine and tyrosine protein kinase)
- MYH3 (myosin heavy chain 3)
- LYRM1 (LYR motif containing 1)
- MLLT3 (MLLT3 super elongation complex subunit)
- SMAD3 (SMAD family member 3)
- FAM171A1 (family with sequence similarity 171 member A1)
- ZGRF1 (zinc finger GRF-type containing 1)
- FN1 (fibronectin 1)
- KIAA1143 (KIAA1143)
- NR4A1 (nuclear receptor subfamily 4 group A member 1)
- CDC42SE2 (CDC42 small effector 2)
- SERINC5 (serine incorporator 5)
- ABTB1 (ankyrin repeat and BTB domain containing 1)
- VPS54 (VPS54 subunit of GARP complex)
- KAZN (kazrin, periplakin interacting protein)
- EPB41L1 (erythrocyte membrane protein band 4.1 like 1)
- STX1A (syntaxin 1A)
- UBTD2 (ubiquitin domain containing 2)
- KCTD18 (potassium channel tetramerization domain containing 18)
- LGALSL (galectin like)
- PRSS23 (serine protease 23)
- POLE3 (DNA polymerase epsilon 3, accessory subunit)
- SLC16A7 (solute carrier family 16 member 7)
- IP6K2 (inositol hexakisphosphate kinase 2)
- C15orf61 (chromosome 15 open reading frame 61)
- ALKBH5 (alkB homolog 5, RNA demethylase)
- PRIMPOL (primase and DNA directed polymerase)
- ATP5PF (ATP synthase peripheral stalk subunit F6)
- SPIN4 (spindlin family member 4)
- TCEA3 (transcription elongation factor A3)
- GXYLT1 (glucoside xylosyltransferase 1)
- AMPD1 (adenosine monophosphate deaminase 1)
- PARPBP (PARP1 binding protein)
- RBPJL (recombination signal binding protein for immunoglobulin kappa J region like)
- CWC15 (CWC15 spliceosome associated protein)
- CEP85L (centrosomal protein 85L)
- SLC16A6 (solute carrier family 16 member 6)
- C2orf42 (chromosome 2 open reading frame 42)
- F2RL1 (F2R like trypsin receptor 1)
- SF3B5 (splicing factor 3b subunit 5)
- CDIN1 (CDAN1 interacting nuclease 1)
- PTBP1 (polypyrimidine tract binding protein 1)
- L1RE1
- DDTL (D-dopachrome tautomerase like)

Low expression (99):
DIPK1B DES KMT2B GVINP1 MARCHF7 PLEKHM1 ZNF697 HMCN1 TBC1D16 IER2 TRAF3 FRS2 MRAS PLEKHG1 FUT1 CYBA USB1 PKM YIF1B PCSK9 CHCHD4 ZNF564 ZNF226 GSE1 TMC5
BBS9 QTGAL FKBP7 NUCB2 LAMP2 RMDN2 SFI1 PDIA4 CNNM1 PDGFA DNAJC30 KMT2C ESYT2 IFT57 DKK1 UBE2A KCTD12 DGKE MT-ND4 DNAH2 KIAA0513 NLGN2 ARL14EPL RPGR STON2
C1QTNF3 TOX2 CILP2 ABCD1 VWA5B2 LRFN3 CALM2 TMEM184C NMU PNPO ATP8B2 PLEKHJ1 ERG28 TM7SF3 LAMA3 RPLP1 MSMO1 GCSH JMJD4 ADCK5 B2M LMO4 HNRNPA2B1 MED19 PRODH
LARP6 CSNK1G2 ZNF445 ARHGAP44 ATP6V0C GATD1 CDKN1A PPP1R2B CCDC97 PLEK ZNF224 DNAAF2 TSR2 UBQLN4 AURKAIP1 MYL12B RAB40C ATP5F1D ENO1 SHOC2 GORASP1 BTBD8 ITGA7 ALG2
